Organism: Homo sapiens
Source: Enrichr library LINCS L1000 Chem Pert
Set type: genes differentially expressed after treatment with a drug or compound
Resource: https://clue.io/

Up-regulated or higher (41):
ADCY2, ADCY9, ADH5, APMAP, ARID4B, ASMT, ASRGL1, C1QA, C1QB, CALM1, CDC14B, CDH3, CENPN, CGA, CREB1, CRIM1, CRTC3, CRY2, CRYGB, DSP, EBP, ENPP1, EPS8L1, FAM149B1, FGA,
GAPDH, GYS1, HLA-DRA, HLF, HLTF, HSD17B11, HTR5A, IKZF1, NPRL3, PTK2B, SASH3, SH3BP5, SLC25A46, SLC5A6, TCERG1, TMEM230

Down-regulated or lower (20):
- ATP8B2 (ATPase phospholipid transporting 8B2)
- ATP8B4 (ATPase phospholipid transporting 8B4 (putative))
- BCL6 (BCL6 transcription repressor)
- BSPRY (B-box and SPRY domain containing)
- CENPC (centromere protein C)
- CEP104 (centrosomal protein 104)
- COMMD8 (COMM domain containing 8)
- DAXX (death domain associated protein)
- DSN1 (DSN1 component of MIS12 kinetochore complex)
- EML3 (EMAP like 3)
- GABBR1 (gamma-aminobutyric acid type B receptor subunit 1)
- GRK3 (G protein-coupled receptor kinase 3)
- HROB (homologous recombination factor with OB-fold)
- HSPH1 (heat shock protein family H (Hsp110) member 1)
- KLHL21 (kelch like family member 21)
- MELK (maternal embryonic leucine zipper kinase)
- MPP3 (MAGUK p55 scaffold protein 3)
- NREP (neuronal regeneration related protein)
- PRDX6 (peroxiredoxin 6)
- TFDP1 (transcription factor Dp-1)

Gene list: CPC006 SW620 6H-pf 750-80.0
